Organism: Homo sapiens
Source: Enrichr library LINCS L1000 Chem Pert
Set type: genes differentially expressed after treatment with a drug or compound
Resource: https://clue.io/

Up-regulated or higher (1):
ME1

Down-regulated or lower (5):
G0S2, MT1X, IGF2BP3, FBXO11, CAV1

Gene list: LJP008 A549 24H-veliparib-0.37
